Organism: Homo sapiens
Source: Harmonizome dataset Carcinogenome Chemical Perturbation Carcinogenicity Signatures
Set type: small molecule perturbation
Association: gene-small molecule perturbation associations by differential expression of gene following small molecule perturbation
Measurement: gene expression by L1000 assay

Increased expression (76):
GPATCH8, ADRB2, GNAI1, CHMP6, MYLK, BZW2, HERC6, PPARG, STIMATE, RELB, SATB1, DCUN1D4, FGFR4, CXCL2, IDE, TLR4, TIAM1, BIRC2, VGLL4, CHEK2, ADAT1, EPN2, SKIC2, ATP11B, PPP1R13B,
MARCHF3, DYRK3, CREB1, IRF2, DLK1, S100PBP, CTSL, GRB10, ARGLU1, BTAF1, MYO18A, EVL, SLC38A6, JADE2, HMOX1, TSKU, CYCS, COX15, AP4M1, EREG, SELE, DACT1, NCBP3, CCNF, COQ8A,
XPO4, ABT1, FOSB, RLF, PIPOX, BRD4, TRIM16, TESK2, BMP6, PEG3, NUP133, KAT7, LGALSL, ZNF589, DRC9, PIGH, SLC25A20, VCAM1, COX10, CRYL1, SCARA3, CXCL3, CD163L1, FBXO11, SLC43A1,
TMEM38B

Decreased expression (46):
- GNAS (GNAS complex locus)
- CNDP2 (carnosine dipeptidase 2)
- HMG20B (high mobility group 20B)
- STUB1 (STIP1 homology and U-box containing protein 1)
- TSPAN4 (tetraspanin 4)
- LDHD (lactate dehydrogenase D)
- POLR2I (RNA polymerase II subunit I)
- ST6GALNAC2 (ST6 N-acetylgalactosaminide alpha-2,6-sialyltransferase 2)
- CCNB2 (cyclin B2)
- DERA (deoxyribose-phosphate aldolase)
- LYPLA1 (lysophospholipase 1)
- NVL (nuclear VCP like)
- ADI1 (acireductone dioxygenase 1)
- ERBB2 (erb-b2 receptor tyrosine kinase 2)
- GRN (granulin precursor)
- ITGB1BP1 (integrin subunit beta 1 binding protein 1)
- CDC25B (cell division cycle 25B)
- RGS2 (regulator of G protein signaling 2)
- SLC6A15 (solute carrier family 6 member 15)
- TBCB (tubulin folding cofactor B)
- CXCL14 (C-X-C motif chemokine ligand 14)
- NME4 (NME/NM23 nucleoside diphosphate kinase 4)
- SP140 (SP140 nuclear body protein)
- HLA-DMB (major histocompatibility complex, class II, DM beta)
- PDCD5 (programmed cell death 5)
- HRAS (HRas proto-oncogene, GTPase)
- DECR2 (2,4-dienoyl-CoA reductase 2)
- MAP2K1 (mitogen-activated protein kinase kinase 1)
- TLCD3A (TLC domain containing 3A)
- CHEK1 (checkpoint kinase 1)
- TSR3 (TSR3 ribosome maturation factor)
- PTPRK (protein tyrosine phosphatase receptor type K)
- HSD17B6 (hydroxysteroid 17-beta dehydrogenase 6)
- CDH22 (cadherin 22)
- RBM42 (RNA binding motif protein 42)
- TMEM147 (transmembrane protein 147)
- HLA-DMA (major histocompatibility complex, class II, DM alpha)
- MRPL15 (mitochondrial ribosomal protein L15)
- STAP1 (signal transducing adaptor family member 1)
- PCDHA10 (protocadherin alpha 10)
- IFT140 (intraflagellar transport 140)
- PSENEN (presenilin enhancer, gamma-secretase subunit)
- TGFBRAP1 (transforming growth factor beta receptor associated protein 1)
- UBA2 (ubiquitin like modifier activating enzyme 2)
- FAM50A (family with sequence similarity 50 member A)
- HAO2 (hydroxyacid oxidase 2)

Gene set: CRCGN011_HEPG2_24H:O23
sulfafurazole 2.5 um perturbation at 24 h in HEPG2 (Carcinogenome)
